Gene set: Prestwick-920-3118
Species: Homo sapiens
Database: Harmonizome dataset CMAP Signatures of Differentially Expressed Genes for Small Molecules
Set type: small molecule perturbation
Association: gene-small molecule associations by differential expression of gene following small molecule perturbation
Measurement: gene expression by microarray

Increased expression (98):
ACTA1, ADORA1, AGTR2, ALG12, AP2A2, APBA2, AQP4, ARHGAP35, ATP6V0A2, BICRA, BMP6, BNC2, BTF3P11, C4BPA, CA5B, CCDC181, CD47, CD79A, CENPT, CEP43, CNNM4, CNPY4, CRHR2, CXCL3, CYRIA,
DMTN, DOCK9, DSTYK, EEF2KMT, EGR4, ELOA2, ENDOD1, ENG, FBXO22, FGB, FUBP1, GRIK5, GUK1, H4C5, ICA1, ICAM1, IQCC, KIF1C, LHX3, LSM4, MAN1A2, MAPK10, MAPK8IP2, MDM2, MLANA,
MYOZ3, MZF1, NQO1, ODAD2, OLFML2A, P4HA2, PCSK6, PML, PON3, PRELID3A, PRICKLE3, PRKAA2, PRO2964, PRPF18, PYGB, RAB2A, RAP2B, RECQL5, RETN, SEC14L4, SERPINB13, SERPINF1, SIDT2, SLC16A6, SLC18A2,
SORBS3, SOX12, SRR, SSH3, SYNJ2, TACR1, TBCD, TLN2, TMEM63A, TNFRSF9, TRAPPC9, TRGV5, TRIM2, TRIM3, TSC22D2, TUBG2, TWF1, VNN3P, ZC3H7B, ZER1, ZFPL1, ZNF696, ZNF749

Decreased expression (99):
- ALS2CL (ALS2 C-terminal like)
- ANAPC2 (anaphase promoting complex subunit 2)
- ATP6V0E2 (ATPase H+ transporting V0 subunit e2)
- B3GNT1
- BEND5 (BEN domain containing 5)
- BEST1 (bestrophin 1)
- CBX4 (chromobox 4)
- CD37 (CD37 molecule)
- CHML (CHM like Rab escort protein)
- CHRNB1 (cholinergic receptor nicotinic beta 1 subunit)
- CLIP2 (CAP-Gly domain containing linker protein 2)
- CNTN1 (contactin 1)
- COG4 (component of oligomeric golgi complex 4)
- COPG2IT1 (COPG2 imprinted transcript 1)
- CPTP (ceramide-1-phosphate transfer protein)
- CRISPLD2 (cysteine rich secretory protein LCCL domain containing 2)
- CTNNBIP1 (catenin beta interacting protein 1)
- CYP17A1 (cytochrome P450 family 17 subfamily A member 1)
- CYP2B7P (cytochrome P450 family 2 subfamily B member 7, pseudogene)
- DCAF13 (DDB1 and CUL4 associated factor 13)
- DNAAF11 (dynein axonemal assembly factor 11)
- DNAJC1 (DnaJ heat shock protein family (Hsp40) member C1)
- DYSF (dysferlin)
- ECM2 (extracellular matrix protein 2)
- EPHA4 (EPH receptor A4)
- ERCC2 (ERCC excision repair 2, TFIIH core complex helicase subunit)
- FKBP9 (FKBP prolyl isomerase 9)
- FOXO4 (forkhead box O4)
- GABRB2 (gamma-aminobutyric acid type A receptor subunit beta2)
- GLCE (glucuronic acid epimerase)
- GNB1L (G protein subunit beta 1 like)
- GNG4 (G protein subunit gamma 4)
- GNG7 (G protein subunit gamma 7)
- GPR3 (G protein-coupled receptor 3)
- GRIP2 (glutamate receptor interacting protein 2)
- H1-4 (H1.4 linker histone, cluster member)
- H1-5 (H1.5 linker histone, cluster member)
- H1-6 (H1.6 linker histone, cluster member)
- HECTD3 (HECT domain E3 ubiquitin protein ligase 3)
- HYAL2 (hyaluronidase 2)
- JMJD4 (jumonji domain containing 4)
- KCNMB1 (potassium calcium-activated channel subfamily M regulatory beta subunit 1)
- KIF24 (kinesin family member 24)
- KLRG1 (killer cell lectin like receptor G1)
- LINC00260 (long independently transcribed non-coding RNA 260)
- LLGL2 (LLGL scribble cell polarity complex component 2)
- LOC390998
- LRRC20 (leucine rich repeat containing 20)
- LRRK1 (leucine rich repeat kinase 1)
- LTBP3 (latent transforming growth factor beta binding protein 3)
- MAST3 (microtubule associated serine/threonine kinase 3)
- MAVS (mitochondrial antiviral signaling protein)
- MICA (MHC class I polypeptide-related sequence A)
- MRTFB (myocardin related transcription factor B)
- MUL1 (mitochondrial E3 ubiquitin protein ligase 1)
- MVP (major vault protein)
- MXD3 (MAX dimerization protein 3)
- NDE1 (nudE neurodevelopment protein 1)
- NECTIN2 (nectin cell adhesion molecule 2)
- NOD2 (nucleotide binding oligomerization domain containing 2)
- NOL6 (nucleolar protein 6)
- NSD1 (nuclear receptor binding SET domain protein 1)
- NUBP2 (NUBP iron-sulfur cluster assembly factor 2, cytosolic)
- OGDH (oxoglutarate dehydrogenase)
- PADI1 (peptidyl arginine deiminase 1)
- PARP12 (poly(ADP-ribose) polymerase family member 12)
- PELP1 (proline, glutamate and leucine rich protein 1)
- PIAS3 (protein inhibitor of activated STAT 3)
- PLCB3 (phospholipase C beta 3)
- PNPLA6 (patatin like domain 6, lysophospholipase)
- PPDPF (pancreatic progenitor cell differentiation and proliferation factor)
- PPIEL (peptidylprolyl isomerase E like (pseudogene))
- PROS1 (protein S)
- PRR4 (proline rich 4)
- RAB33A (RAB33A, member RAS oncogene family)
- RAB3D (RAB3D, member RAS oncogene family)
- RHBDF1 (rhomboid 5 homolog 1)
- RND1 (Rho family GTPase 1)
- RNPEPL1 (arginyl aminopeptidase like 1)
- SCN10A (sodium voltage-gated channel alpha subunit 10)
- SGPP1 (sphingosine-1-phosphate phosphatase 1)
- SLC12A2 (solute carrier family 12 member 2)
- SLC25A23 (solute carrier family 25 member 23)
- SLC9A1 (solute carrier family 9 member A1)
- STAG3L4 (STAG3 cohesin complex component like 4 (pseudogene))
- STARD8 (StAR related lipid transfer domain containing 8)
- TCN1 (transcobalamin 1)
- THBS3 (thrombospondin 3)
- TIMM22 (translocase of inner mitochondrial membrane 22)
- TMEM134 (transmembrane protein 134)
- TNFRSF12A (TNF receptor superfamily member 12A)
- TPM3 (tropomyosin 3)
- TRAF1 (TNF receptor associated factor 1)
- VPS33A (VPS33A core subunit of CORVET and HOPS complexes)
- WNT16 (Wnt family member 16)
- ZNF222 (zinc finger protein 222)
- ZNF480 (zinc finger protein 480)
- ZNF778 (zinc finger protein 778)
- ZNF862 (zinc finger protein 862)
